# BRD-K22096725_ALW-II-49-7_HEPG2_24_h_3.33_um

Organism: Homo sapiens
Source: Harmonizome dataset LINCS L1000 CMAP Signatures of Differentially Expressed Genes for Small Molecules
Set type: small molecule perturbation
Association: gene-small molecule associations by differential expression of gene following small molecule perturbation
Measurement: gene expression by L1000 assay

Increased expression (48):
- TIMP3 (TIMP metallopeptidase inhibitor 3)
- GATA6 (GATA binding protein 6)
- LRP10 (LDL receptor related protein 10)
- FXYD5 (FXYD domain containing ion transport regulator 5)
- DKK1 (dickkopf Wnt signaling pathway inhibitor 1)
- TM9SF3 (transmembrane 9 superfamily member 3)
- TOMM34 (translocase of outer mitochondrial membrane 34)
- PPARG (peroxisome proliferator activated receptor gamma)
- EGFR (epidermal growth factor receptor)
- SPATS2L (spermatogenesis associated serine rich 2 like)
- KRT7 (keratin 7)
- HOPX (HOP homeobox)
- COL10A1 (collagen type X alpha 1 chain)
- IER3 (immediate early response 3)
- SOX9 (SRY-box transcription factor 9)
- CAPN2 (calpain 2)
- ANXA3 (annexin A3)
- CST1 (cystatin SN)
- PHLDA1 (pleckstrin homology like domain family A member 1)
- MYOF (myoferlin)
- COL14A1 (collagen type XIV alpha 1 chain)
- FSCN1 (fascin actin-bundling protein 1)
- IGF1 (insulin like growth factor 1)
- FABP4 (fatty acid binding protein 4)
- DUSP6 (dual specificity phosphatase 6)
- SERPINE2 (serpin family E member 2)
- ALDH1A3 (aldehyde dehydrogenase 1 family member A3)
- RGS1 (regulator of G protein signaling 1)
- CCN1 (cellular communication network factor 1)
- GLRX (glutaredoxin)
- DRAP1 (DR1 associated protein 1)
- CLEC2B (C-type lectin domain family 2 member B)
- CILP (cartilage intermediate layer protein)
- CD58 (CD58 molecule)
- DUSP5 (dual specificity phosphatase 5)
- CXCL13 (C-X-C motif chemokine ligand 13)
- ANGPT1 (angiopoietin 1)
- NEFH (neurofilament heavy chain)
- CCL19 (C-C motif chemokine ligand 19)
- PFKP (phosphofructokinase, platelet)
- AKAP12 (A-kinase anchoring protein 12)
- 1060P11.3
- FOSL1 (FOS like 1, AP-1 transcription factor subunit)
- CAVIN1 (caveolae associated protein 1)
- SFRP4 (secreted frizzled related protein 4)
- G0S2 (G0/G1 switch 2)
- KRT18 (keratin 18)
- DSP (desmoplakin)

Decreased expression (50):
NREP, LOC100505650, TMT1A, CXCL14, CDH1, ENPP2, SPRR1A, SKP2, FOLR1, MYH10, PEG3, CEBPA, C14orf132, DCT, FGFR2, TMEM97, PRDX2, FADS1, CDH2, SERPINA1, ARMCX2, ACKR3, DEFB1, IL1R2, C6orf62,
ADI1, PNMA8A, IL1RN, SMAD1, ALDH6A1, SEL1L3, EMX2, HMGCS1, UCP2, MCAM, HBB, MAP4K4, CYFIP2, MSMO1, GPC3, NSG1, AK4, IGFBP2, BEX1, CNN3, ERBB4, BEX4, GPM6B, HMOX1, FDFT1
